# MAP7D1

Organism: Homo sapiens
Source: CM4AI KOLF21J CRISPRi Gene Perturbation Atlas, Harmonizome

Up-regulated genes (199):
TMC8, CCM2L, NKX6-1, ATP4B, ANXA13, NHP2, EMX2, SLC5A1, C11orf16, LRRC43, PLCD4, RETNLB, NT5M, GMFG, C11orf91, CD160, HPR, OR52E4, SPRN, SMIM28, POTEI, SRC, ZNF436, NANOGNB, ZNF420,
TGM5, LY6G6C, MYZAP, NTAN1, SLITRK1, GRAP2, GPR63, ARSH, CD72, EFNA2, DHCR7, CNR2, CALB2, TBX1, C21orf140, PLA1A, ANGPTL8, DNAH8, SLC25A34, DCAF4L1, IGFL3, IL23R, BSND, TNIP3, STAP1,
TMPRSS13, LARP1B, GKAP1, ZNF556, SLC35D3, CLXN, GSTT4, GMNC, TTLL8, DDX4, GPR150, KCNA2, NIBAN3, ZNF705D, PTPRD, DEFA5, TMPRSS12, CNTN5, MZB1, OR4E2, GREP1, TWIST1, THOC7, LRRC31, EVA1B,
CLRN1, NEUROD1, FNDC5, MAGED4B, C15orf62, KLK15, WFDC9, H2BW1, HTR3B, PRR4, WDR93, TP53AIP1, DLL4, WARS1, PTGER3, CD300LF, MNX1, ZNF112, LRRC72, GYS2, POSTN, FAM3B, B4GALNT2, TCEAL4, QNG1,
CTSO, CSF2RA, OR10A6, TIGIT, NUB1, RNF19B, FAM20C, TFAP2A, CNTRL, SF3B5, FGF7, CCDC9B, STT3B, EPPIN, OR3A1, HAMP, FNDC9, ARHGAP6, SPDEF, VSIG10, CLDN3, PRPH, TMEM270, TMEM100, VIT,
OR5A1, EGFL6, PIK3R6, B3GAT2, MOV10L1, TCHH, CDX2, SPATA4, OR2J2, PLA2G4E, CIMIP3, MYOC, RPE65, BLNK, SOWAHA, UCHL1, SPATA31G1, RCVRN, RDH13, TACSTD2, SMPD3, USP17L2, LMX1A, MARCOL, SH2D1A,
CT55, KCNRG, ZNF43, LGI1, IRGC, DNAH12, LCN1, TRPM5, SOX1, SAG, ITPKA, UBE2U, FAM25G, ST3GAL4, EVC, SRBD1, IL26, RHAG, ANXA8, SCG3, MED22, OLIG3, GATA1, SLC35D1, RNF222,
PATE2, CCDC83, ZSWIM2, TAS2R39, FBP1, RGS13, C12orf71, CHCT1, WNT7B, STEAP4, NRROS, TRAPPC3L, CXCR4, SLX1A, OR2A1, SLC16A12, GATA5, RAPGEF2, A3GALT2, RAMACL, OLAH, GLIPR1, LIX1, CYTH4
